PRKACB knockdown 96h MCF7
Homo sapiens, Enrichr library L1000 Kinase and GPCR Perturbations

Set type: genes differentially expressed after knockdown, knockout, mutation or overexpression of the named gene
Resource: https://clue.io/

Up-regulated or higher (300):
PRDM10, NAG18, WNT6, TAS2R3, HESX1, CYLC1, USP29, CAMK1G, NCR1, VPS50, HR44, VENTXP1, NR5A2, OPRM1, UBC, MAS1, CCT8L2, ATPAF2, GLP2R, CA5A, CCDC7, CRYBA2, ASB4, SLC12A4, CCNK,
SPAM1, MTAP, TTC38, TOM1L2, YY2, ZNF335, SP4, PRMT8, OR1A2, RAB4B, GOLGA6A, RERE, RARS2, MIER2, ZNF132, CPT1A, GABRQ, MC2R, LALBA, LOC100130331, IFNA5, ZNF154, ARHGEF16, TEX13B, BMP15,
PCDHGA3, TBR1, RORC, LINC03124, HECW1, ADAM5, ADAM18, H4C4, KRTAP4-7, CDKL5, FGF23, MYO7B, ADAMTS20, PAX3, CCR4, LOC389906, ZXDB, VPS13C, OR2W1, NEUROD2, KIAA1654, NOX3, LOC92249, KRTAP2-4, HCRTR2,
CACNA2D1, HMGB1, CDH8, NTSR1, BTRC, OTUD4, NCKIPSD, GUCA1A, URB1, NIPBL, INHA, GRID2, HSPA1L, OR2B2, GML, PDE6G, ZBTB40, MLNR, FAM153A, USH2A, MYO3A, PLSCR2, UTY, GPR176, CNTNAP3B,
TAS2R16, IL17A, PCIF1, PAPOLB, EFNB1, TAF1, DNAI2, EPB41L5, BMP10, GLRA1, TECTA, KNL1, ZNF440, FGF12, B4GALT1, HCN4, KCNAB3, SPTBN5, DIAPH2-AS1, HTR1A, INSL6, MTMR8, HBB, PPIAL4A, OR7A17,
SPO11, KLHL11, KRTAP1-3, HTR1E, SMIM2, ZNF550, PQBP1, DCC, ULK4, OCRL, MSH4, IGHG1, DNAJC17, ABCD1, RNF122, NEUROG3, GRIP2, POM121L2, PRDM14, RBMXL2, ASIP, ABCC9, RAVER2, DOCK5, APOL5,
A4GNT, SPATA6L, KCNA1, H3C12, PRKCE, MORC1, GJA9, TMEM143, CCDC82, P2RX6, OR7E19P, P2RX2, KIR3DX1, GRIK3, ZNF355P, SCAND2P, TEX12, RPS28, SCN10A, SCUBE3, CHRNB3, ZNF134, OR10C1, RCVRN, IFNA14,
KCNA2, LPCAT3, ODAD2, CRYBA1, PDC, CEP97, RPS3A, AVPR1A, HRH4, GPR52, CASP9, FAM13C, FCGR1A, TULP2, PPIA, NRL, NOL12, OR3A1, DNAI1, CTAGE11P, H2AP, SMAD5-AS1, COL19A1, GJB4, ZNF614,
LINC00474, F2RL3, LOC100131298, LGALS13, KLK15, NXPH3, PIK3C2G, OR10J1, GUCY1B2, TRHR, SIGLEC6, TTTY2, IFNA10, RRH, CACNG2, KRT38, OR1G1, SPATA31F2P, NPY2R, TRPM6, PIK3R4, OR2J2, CCDC33, GRM6, OR12D3,
PCDH11Y, PRAMEF10, SMG7-AS1, TNFSF11, DRICH1, CRYGA, PCDHGA1, PDE6H, CDON, LOC145678, GCKR, RPS14, POLR2A, TEX15, SLC4A10, MEPE, CACNA1F, AIPL1, MTMR7, SSTR1, EFCC1, KCNJ3, TACR1, LINC01587, HCG4B,
ST8SIA5, HRK, CDH9, PKDREJ, PART1, ALX4, TAAR3P, MRTFA, USP49, HMGXB3, CHRD, HSD17B3, CCDC87, FFAR3, KCNE1, UCP1, KRT35, OR1A1, KRTAP9-9, ERCC4, MC5R, PAX4, IL1RAPL2, MAPKAPK5-AS1, SPMAP2,
LUZP4, SFRP5, TLL1, SIRT4, PPBPP2, AP4E1, GPR75, GPR21, ARHGEF38, KLHL35, H4C13, TAB1, CEP104, TMEM74B, MAGEC3, CPLANE1, PEX5L, FOXN3-AS2, ZNF609, PHF2, USP46, GPR137, ATXN3L, MOGAT2, CACNA1G

Down-regulated or lower (300):
EXOC6B, EEF2, RBBP9, HRH3, IQCC, ELP1, RPL24, CFDP1, ADAMTS8, BTC, ZNF234, ETNK2, DKFZP434C153, RPL28, HNF4G, ARHGAP26, CENPO, LOC646934, HOXD9, PRKACG, FAM204A, TRO, ELAC1, MTMR1, KIF24,
SORT1, KIAA0319, MYL7, PDE6A, FECH, SLC39A9, DRD2, KANK3, SLC9A5, DDX50, RBP3, DCAF13, BCL2L11, FNTB, ZIC4, GPRIN2, SLF2, LRFN3, GPATCH2L, DTNB, ZDHHC18, YIF1B, FOXP3, CMAS, ADCK2,
SPATA1, CSF1, ACTR5, MAX, ACTR8, ALOXE3, ASIC3, BLZF1, ZNF770, NEU2, CGGBP1, CYTH3, RRP1B, SGCD, TOMM70, AMELX, DIAPH3, BRD7P3, MYEF2, GPR6, ADORA1, GPR45, DCLK2, GRM5, SLC26A10P,
TRBC2, PTMA, MAPK4, NCBP1, SYNPO2L, IFT54, ARHGEF4, SLC25A6, CDH20, FAM224A, RRN3P1, IRF5, RGS14, ROM1, DDO, TAL1, SLC30A5, MBL1P, KPLCE, INSRR, LOC100287483, MARS1, ZNF696, SEMA6B, CPLX2,
SAA3P, GABARAPL3, PYGO1, TUBA1B, POLR2I, SEMA3D, STX17, NPPB, TM9SF3, YIPF4, KCNA10, SIPA1L3, EPM2A, PTENP1, KCNC2, SLC22A6, LINS1, L3MBTL1, LOC729164, TRIM15, TADA2A, SLC34A1, EEF1B2, SYT5, ANK1,
HNRNPA2B1, LRRC19, PCNX2, FABP2, ACSM1, SLC15A1, MAGEB3, OCLN, GRK1, TPT1, KLHL23, ATXN3, LRRC1, HLA-DRB4, ARL4D, PKD2L2, COX6C, ERAP1, OGFR, MAPK1IP1L, LRRC14, TMEM121, RPL13A, PPP2R5E, NGB,
ZNF250, SIM1, PCDHA6, PLA2R1, CHRNE, CASP5, ALX3, DHX57, NAT8B, NAGLU, EPB41, IDS, ZNF688, PCBD1, GPR161, RPS7, NUBPL, TRBV10-2, DGCR5, C22orf46P, GJB1, DLGAP2, TRPC3, PRDM1, ZMYM1,
RGS7, IRS4, VPS16, TLX2, HIF1AN, ELP6, WARS2, COPA, OTOF, CDC73, LOC79999, ZNF814, GPATCH1, AGAP2, COPB2, CACNA1C, LMAN1L, RIN1, FGF17, ICMT, LRRN2, CRYBB2P1, BPHL, TUBAL3, TREX2,
SOX30, GDAP2, AKAP3, CCDC57, PSD, INTS3, CDS1, FETUB, PTPRJ, SLC25A5, RPL13, OR3A2, SPN, OXCT2, FZD5, USP53, LARGE1, ACRV1, C13ORF41, EXOSC1, GNL3LP1, LRRC20, TBP, RO60, HAP1,
GIPR, KLHL22, PCDHB17P, UQCRB, MEAK7, ACTG1, SNRNP27, NCKAP1L, AFDN, RPL23AP53, TIMELESS, CADM4, NUP85, DLX6, HCN2, NABP1, SPIDR, SNX16, NR2C2, LOC100294145, PBOV1, DNPEP, TUT1, RNASEL, OPRL1,
IGSF9B, KRT3, PKNOX1, RPL11, ITGB3, TLX1, PITPNB, RAPSN, PRSS53, RFXAP, GLE1, CCDC93, POLL, EIF4E2, TUBA1C, MAU2, VGLL4, PPFIA4, TRAV8-3, SLC28A1, ASB1, AMN, KXD1, DLC1, SOX1,
TUBB7P, ABCB6, B4GALT7, NUCKS1, COLQ, COL4A3, LOC100507284, AKAP5, HGC6.3, HOXB3, NPPA, TEDAR, ANKS1B, HACL2, SLC6A9, MYOD1, CCDC85C, CASP10, WNT8B, PI4K2A, KCNA4, IFNAR1, KLK14, FGF22, RPLP2
